Organism: Rattus norvegicus
Source: Enrichr library Drug Perturbations from GEO
Set type: genes differentially expressed after treatment with a drug or compound
Resource: http://www.ncbi.nlm.nih.gov/geo/

Up-regulated or higher (400):
Yjefn3 Hint1 Mknk2 Alpk3 Ppia Gpx1 Fth1 Ndufb5 Rpl4 Cox7c Myh7 Cisd1 Fkbp1a Anxa5 Rhob Ndufa2 Tnni1 Atp5mc2 Cavin3 Vim Rps14 Vapa Hsd17b12 Fos Rpl27a
Pdha1 Plaat3 Cryab Slc25a25 Depp1 Rtn4 Csde1 Pgam1 Atp5mk Cox6a2 LOC100366224 Rplp1 Pink1 Slc25a1 Ndufa5 Ola1 Rpl18a Myoz1 Tnni2 Rps3a Sult1a1 Rnaset2 Hsp90b1 Ftl1 Tm9sf2
Idh2 Ubc Atp5mf Ldhb S100a10 Ppa1 Lsm14a Ldb3 Ndrg2 Spop Rps20 Gpx4 Cct4 Romo1 Clta Mrpl15 Ugp2 Ctnnb1 Eef1a2 Cdo1 Trarg1 Psmb7 Spcs1 Sln Myoz2
Cox7a2l Atp5po Tmem47 Ywhah Rps15a Plin4 Eno1 Tmem38a Sparc Dbi Uqcrh Col4a1 Rack1 Slc25a5 Vcp Csnk1a1 Rpl11 Dpt Ndufa8 Ywhag Ndufb2 Atp5f1d Cmbl Cops9 Myom2
Ptma Actg1 Tsc22d1 Rps8 Cct5 Mgst1 Gda Mgst2 Zwint Chchd2 Sdhb Sod1 Neu2 Cavin2 S100a11 Zfand5 Eef1a1 Hspe1 Ppp3ca Apobec2 Dhrs7c Rps7 Cox6a1 Txnip Rps16
Rps27a Crip1 Suclg1 Pck1 Rpl17 Selenop Igf1 Selenok Tmsb4x Cox5a Tuba1c Asph Rpl3l Agpat2 Rbp7 Abcd3 Vamp3 Eif4a3 LOC100360491 G6pd Acsl1 Ran Gpihbp1 Pomp Hspa5
Akr1b1 Lyz2 Mrpl17 Mmd Mrpl54 Tecr Smpx Actc1 Cat Itgb1bp2 Rplp0 Lamp2 Dmpk Ifi27 Mfap5 Rbbp7 Synm Serpine2 Rpl15 Hspb1 Cox8a Cycs Psmb3 Cox6b1 Ndufa10
Rpl36a Mustn1 Rps21 Samm50 Insig1 Sh3bgr Ilrun Eif3e Itm2b Herpud1 Palld Ctsd Gng11 Gapdh Tnnt1 Pabpc4 Fxyd1 Me1 Rpl9 Ak1 Usp13 Rpl38 Hbb-bt Col1a2 Rpl37a-ps12
Rps27 S100b Txn1 Pdlim7 Erh Rpl5 Cd48 Map2k3 Atp5f1b Bin1 Ndufa3 Mrpl43 Ckm Gsto1 Cav1 Rpl24 Cfl1 Ptp4a3 Actb Myl6 Ca3 Skp1 Rab28 Eef1b2 LOC100363838
Hsp90ab1 Mt2 Ndufb10 Myh6 Myl3 Tff3 Scd Sypl2 Lpl Rps28 Pgam2 Ube2d1 Acox1 mt-Co1 Col3a1 Cnbp Grcc10 Gadd45g Trim35 Acat1 Rps11 Cidea Myh2 Ndufb4 Eif3f
Tomm7 Stbd1 Eef1g Bckdhb Rbp4 Fabp4 Aqp7 Angptl4 Tmbim6 Rpl7a Gpd1 Selenof Ccng1 Anxa1 Nrap Id1 Ctnna1 Fam120a Rpl31 Rpl32 Ttn Cd59b Hspd1 Ahnak Psmb1
Rpl7 Fau Hrc Rps13 Sdcbp Ppib Gm2a Rps12 Elovl6 Zfp106 Dpysl2 Cpe Col5a2 Ifitm3 Pnpla2 Cd81 Postn Rps24 Rpl3 Btg1 Uqcc2 Casq1 Col4a2 Hmgb1-ps33 Adss1
Ostf1 Ifi27l2a Oxct1 Mtfr1l Cyp4b1 Anapc5 Fasn Myl9 Slc37a4 Tpt1 Ehd2 Rpl12 Hbb-b1 Pmp22 Fhl1 Ppp3r1 Cox8b LOC100910973 Eif5a Tmem230 Hibadh Tnnc1 Sdha Rpl35 Fermt2
Bnip1 Rpl41 Lgals1 Anxa2 Thap12 Ndufa1 Prkar2b Myl2 Psmc3 Retsat Rps6 Ech1 Ppp1ca Ubb Dynlrb1 Cd36 Tagln2 Ndufa9 Rpl34 Rpl30 LOC100360056 Gbe1 Zfp36l1 Ltap1 Lamtor3
Tpi1 Calm2 Rps17 Sncg Tmem59 Aldh1a1 Fabp5 Tnnt3 Npc2 Cfd Tma7 Rps10 Nnt Rps2 Taldo1 Trim72 Mgll Tspan12 Rpsa LOC257642 H19 Ly6e Uba52 Mpc1 Atf4
Pdk4 Ak3 Serinc3 B2m Dgat2 Phka1 Nop10 Irf7 Acadsb Rps23 Dynll1 Uqcrq Acly Rnf14 Tcap Rps5 Thrsp Des Cd151 Fech Rpl19 Timm10 Acaca Coxfa4 Fhl3

Down-regulated or lower (200):
Neb, Art1, Mgst3, Tpcn1, Asb2, Etfb, Tnks2, Ogdh, Atp5me, Slc25a3, Spryd7, Mb, Pkm, Six1, Klhl31, Rps18, Egln3, Coro6, Fitm1, Zfand6, mt-Nd2, Atp5mc3, Dbndd2, Tfrc, Art3,
Rab2a, Cox5b, Rps2-ps42, Tcp1, Atp6v1d, Ndufb9, Prkaa2, Pgm1, Fam53c, Phkb, Sypl1, Nek7, Tpm1, LOC679475, Etfa, Tom1, Tp53inp2, Ndufa6, Aqp1, Ppp1r3c, Cox4i1, Tmem109, Mypn, Mrfap1, Gsn,
Rps29, Klhl7, Ldha, Got1, Prom1, Rpl6, Sdhc, Tnnc2, Mdh2, Thbs4, Uqcrc1, Ap4s1, Ubac1, Hadhb, Nexn, mt-Nd1, Ndufa12, Atp5f1c, Rpl26, mt-Co2, Atp2a1, Mims2, Atp5f1a, Acadm, Npy,
Scn4b, Ndufc1, Alas1, Fem1a, Bub3, Cdc42, Ndufs1, Mtmr2, Dcn, Slc4a1ap, Slc16a3, Myl11, Hbbl1, Lrrc58, Rad23b, Synpo2, Mybbp1a, Ndufs6, Ckmt2, Mrps23, Slc25a4, Vezf1, Raf1, Rnf115, Cops5,
Eif2s2, Mtdh, Rxrg, Cmya5, Myl1, Sparcl1, Bola3, Atp1a2, Idh3a, Fabp3, Tm2d2, Atp5pf, Dtnbp1, Pdlim3, Mvb12b, Nudt4, Oaz1, Nol3, Begain, Sar1b, Klhl41, Tmem248, Tomm20, Acta1, Rpl10,
Myom1, Ppme1, Rab12, Xirp1, Grb10, Ghitm, Uqcrc2, Serbp1, Stim1, Tspan8, Rpl22l1, DDIT4L2, Lrpprc, Mtfr1, Sh3bp5, Hnrnpdl, Scn1b, Asb12, Plpp7, Gpi, Eno3, Ndufab1, Tuba8, Pygm, mt-Nd3,
Ddx5, LOC100912446, Tsc22d3, Sik3, Cox7b, Csrp3, Aldoa, Ankrd23, Coa3, Gnas, Agtpbp1, Trim63, Hspb6, Sgca, mt-Cytb, LOC100910776, Chchd3, Rcan1, Atp5pb, Etfdh, Anapc16, Ptp4a2, Eif1, Pde4dip, Api5,
Uqcrfs1, Sumo2, Uqcr10, Sucla2, Got2, Myh1, Acadl, Ube2g1, Vdac2, Retreg1, Timm17a, Hba-a3, Atp6v0c, Ipo5, Idh3b, Tmod4, Pkia, Ybx3, Mgp, Herc3, Abcf1, Fundc2, Kpna3, Ampd1, Ndufs7

Gene set: pioglitazone DB01132 rat GSE21329 sample 2843
Study: GSE21329
